AE-03-MJ64_1uM
Homo sapiens, Harmonizome dataset NIBR DRUG-seq U2OS MoA Box Gene Expression Profiles

Dose=1uM, Acetic acid, 2-[4-[[4-(6-methoxy-3-pyridinyl)-5-[4-(trifluoromethoxy)phenyl]-2-thiazolyl]methoxy]-2-methylphenoxy]-, PPARdelta Agonists targeting PPARD (Novartis, 11663931)

Link: https://pubchem.ncbi.nlm.nih.gov/compound/11663931
Set type: drug perturbation
Association: gene-drug perturbation associations by differential expression of gene following drug perturbation
Measurement: gene expression by RNA-seq

Increased expression (3):
- RPLP2 (ribosomal protein lateral stalk subunit P2)
- ECH1 (enoyl-CoA hydratase 1)
- PLK5 (polo like kinase 5 (inactive))

Decreased expression (3):
- CMTM8 (CKLF like MARVEL transmembrane domain containing 8)
- LOX (lysyl oxidase)
- SEC31A (SEC31 homolog A, COPII component)
